DDR1 KNOCKDOWN HUMAN GSE39207 SAMPLE 1943
Homo sapiens, KEA3, kinase perturbations GEO library

Content: genes that change after a single kinase is perturbed (GEO study)

Genes (276):
LGR5, LOC283112, RPS6KA5, PSG9, DOCK2, CSN1S2BP, SAGE1, CNN2, FLJ32955, TMEM232, ARPP21, ABCG8, CACNA2D4, BPIFA2, ZNF772, KCNC2, LOC284108, CDKL2, TCF24, PCDH7, TLR4, LINC00242, H1-5, TMT1A, SIGLEC10,
LOC401324, MIR137HG, HBCBP, FEZF2, WFDC2, CDRT15, ZNF750, TCP10L2, TSPYL6, LOC100130111, SERPINB4, OAS1, SERPINB10, SCGB1D1, PRR15L, OR2A25, LOC731424, AADACL2, DPY19L2P1, LAX1, OR9G4, POU2AF1, STAT5A, CIB4, PRKCB,
CD3G, LINC00313, PPIP5K2, CNGA2, THRSP, HTR7, LOC284244, XAF1, IL12A, ZNF529, ASB15, RIPPLY2, DENND2B, UGT2A2, PIP5K1P1, CA10, ATXN8OS, C4orf54, CCRL2, SERPINB3, TMPRSS12, HCG9, LOC643441, OR1F1, ABCA13,
IGSF6, SLC46A2, LRRC3B, ENPEP, KRTAP4-4, PLP1, OR5AR1, SCGB1C1, PTPRD, SPATA19, OR10Z1, OR5J2, PRO0471, TGM4, CCR2, LOC100505635, RASEF, LOC100132071, ZNF501, LOC100130269, FLJ39080, GLRA3, SPATA31J1, RIPOR2, LOC100131691,
CFB, SERPINA3, TXNIP, DNMBP-AS1, GASK1B, LAMB4, SRGN, CSF2RA, DLX6, PRKCQ, CLEC6A, MC2R, SPRR2G, SOX21-AS1, EDIL3, C6orf118, OR3A2, GJB6, ZNF432, DDAH1, DDX60, SLC9A9, TTTY5, LOC100128727, IGSF23,
JAKMIP2, FMO5, OR4N2, OR4K5, SELENOP, TSPAN2, IFIT1, SHISA9, MRAP, IL20RA, HTR5A, DIRAS3, TUB, LINC01699, LOC100129324, GNAT1, IL20, LOC100507073, PKIB, BIN2, LINC01630, SLAMF7, DISC2, FHL5, IFI16,
TEX28, OR1I1, LOC541473, CASP1, ITLN1, KRT72, LHFPL3, CADM1, OR6K3, GBP1, MIR1-1HG, GSTA7P, LOC100131820, OR5B21, C3orf36, LOC157931, LOC100130573, FEZF1, MYH15, CD33, ARHGAP25, TCL6, PRTG, SCN2A, KCNU1,
OPCML, CLDN11, RAMAC, FAM24A, KLHL3, NLRP9, TRIM60, CRHBP, UBA7, UBE2QL1, LOC401098, SPINK4, KIR2DL2, GSC, LUZP4, OR10K2, SNHG8, KIF5C, NFE2L2, IGFL4, SELE, COL9A1, KERA, CDRT7, GNG3,
UGT2B7, IFNB1, CLEC2A, OLIG1, CYYR1, LOC100129924, DDO, GPR151, ZNF804A, SOX11, TEKTL1, PIGR, SIK1, LINC00320, PPP1R3A, LOC100192426, S100A8, LOC729658, LOC100127951, CREB3L3, IKBKE, CDY2A, CADM2, SLC17A2, RGPD1,
OR6C3, OR8B12, ZAR1, LOC285766, CXCL10, CCL14, OOSP1, LOC152274, FOXJ1, THSD7A, LOC343052, TMEM229A, MAGEA9, LOC280665, LOC100130880, MAT1A, IFI6, CKMT1A, SNORA37, DEFB109B, MDS2, KCNJ8, LOC149684, SIT1, WFDC10B,
TDO2, BST2, RNASE11, FLJ46066, DCAF12L1, CNTNAP4, ANXA10, LOC553137, BPIFA3, CCN5, OR6V1, KIAA0485, OCR1, BHMT, IL33R, HAO2, ICAM2, DDR1, LOC340107, PRAMEF12, SAMSN1, ATP8B1, IFITM1, TTTY10, OR2G2,
SCN9A
